Organism: Homo sapiens
Source: Harmonizome dataset LINCS L1000 CMAP CRISPR Knockout Consensus Signatures
Set type: gene perturbation
Association: gene-gene associations by differential expression of gene A following perturbation of gene B
Measurement: gene expression by L1000 assay

Increased expression (249):
GAPDH, MAP7, CHKB, FGFR3, GJA1, TPSAB1, VCAM1, NVL, THY1, COMP, SIRT3, CXCL9, MMP12, IMPA2, REG1A, ANXA4, PRSS3, EGLN3, JCHAIN, EZR, NDRG1, SLC3A1, SELENOP, DNMT3A, DNAJA3,
UGT2B17, DCK, EPHB2, TMEM106C, RNASE1, CLCA1, CXCL13, NUSAP1, ADIRF, HEPH, ARSL, SPINK1, AKR7A3, COL5A1, COXFA4L2, FZD5, DDAH1, RANBP1, TOX3, ENPP2, CEACAM6, LGALS4, IPO13, AP3S1, ISYNA1,
CDH11, CRLF1, HSD11B2, FXYD2, AKR7A2, CXCL14, PPP1R3C, HMGB3, PKP2, CYB5A, SLC6A8, PLS3, ZG16, CCNG2, GPX2, CEACAM7, LRRC15, CST6, REG1B, TYMS, KRT20, CNN3, MUC2, SNX7, NOX1,
ELN, CALD1, PGAM1, MALL, TBL1XR1, COL6A2, MARCKSL1, AEBP1, ENO1, GLO1, PLS1, LGR4, GAL, TPD52, GPA33, FABP1, LEFTY1, TMEM14A, PERP, PKM, CA2, F2RL1, HOPX, SLC16A1, COL5A2,
PRDX4, ARNT2, RARRES2, HPRT1, MZB1, MS4A12, RACGAP1, CDH17, DYNLT1, FRZB, RPA3, ANKMY2, CENPX, HLA-DQB2, S100A9, GSE1, SUPV3L1, CBX1, BPHL, CCL19, AKR1C3, TMPO, GLS, LGALS2, NDUFA6,
ABCD3, GLOD4, SMYD3, MXRA8, PGK1, LPAR1, CDKN2A, HILPDA, MPC2, SERPINI1, CCL13, HSD17B8, ADAMDEC1, ZNF395, SLBP, RAB20, YWHAH, IDO1, NLRP2, CDK1, IL7, RXRA, IL18, RHOB, SATB2,
CA12, CCNB1, FBLN1, CLCA4, RNF19B, SCNN1A, PCK1, CTNND1, SLC27A2, ITM2C, RAB40B, RBX1, ACOT13, CRIP1, SPTSSA, ALDH3A2, DHCR24, SPINK5, SLCO4A1, FAM162A, TERF1, TMEM106B, CAPZA2, GNAO1, DSP,
SDHAF3, MAD2L1, SLC26A3, SEPTIN11, PDE9A, H1-2, MCM6, SLC6A3, TMEM176B, SPINK4, SLC37A4, EPHB6, GUCA2A, TDP2, ATP2A3, MS4A1, SYNGR3, UGT2B15, PANK3, GTF2A2, PPP4R3A, COMMD8, PFKL, APOBEC3G, CPA3,
CXCL11, ACOT7, MEST, PBLD, PDCD10, CD177, HMGB1, SDC1, STK39, IGFBP5, ATXN10, RBM47, FTH1, CASP1, PCSK6, CKS2, FASN, CNTNAP2, PLAU, PI3, CTNNAL1, GSTA1, LORICRIN, MEP1A, REG3A,
MYCBP, JPT1, NUTF2, BIRC3, RAB9A, ATP5MC1, AURKA, C4BPA, SSBP3, PARM1, AHCYL2, CRYL1, MRS2, GRAMD4, CRYZ, ACAA2, CLDND1, AOC1, TMEM126B, P4HA1, S100A8, LRFN4, POLR2L, YWHAQ

Decreased expression (250):
GNAS, SFRP1, MX1, FABP4, SRPX, IFI27, TNFSF10, IFI44L, SYNM, OXTR, GABRP, CXCL8, FHL1, PEG3, ANXA1, MMP7, ABLIM1, NIBAN1, MGP, KRT7, PROM1, IFI16, IFIT1, C3, LTF,
ACSL1, TNFAIP3, CXCL1, LCP1, TRPS1, ELF5, AZGP1, HSPA1A, OAS2, TSPYL5, DHRS2, TACSTD2, TM9SF3, AKAP12, CRYAB, IFI44, ARHGEF3, ZIC1, FMO2, PALMD, GRIA2, SLC2A10, NES, MYBPC1, HERC5,
GPC3, CHRDL1, PDZD2, BST2, KRT23, HERC6, TIMP4, HLA-B, HOMER1, MPPED2, CD36, NCAM1, VWF, SELL, FAM107A, VLDLR, SOBP, SORBS1, MFAP5, CXCL5, RGCC, SOX11, LRIG1, LGALS3BP, MX2,
ITGB3, BMP7, MSLN, CES1, MEOX2, SVIL, TNNC1, SERPINA3, PLCB1, LIPG, KANK1, TAC1, ESR1, A2M, OAS1, SORBS2, PIP, GSDME, SLPI, ARMCX1, CHI3L2, UCP2, UGT2B28, MUC16, FOSB,
PLAUR, PIP4K2A, PSMB8, PODXL, FRY, IFI6, LMO2, LAMP3, TGFBR3, MVP, GYPC, FXYD5, ZDHHC6, DNAJB1, ARID4A, RBMS1, RRAGD, PDE8B, ARMCX2, SNCA, KRT14, CDH2, ELAPOR1, POLR2D, CXCL6,
TMEM100, GOLGA8A, HLA-A, BTG2, CX3CL1, PDE4B, CHD7, QKI, PPP1R15A, DKK1, IFIT3, TENT5A, SCGB2A2, GALNT7, SOX17, STK10, MED1, SP100, USP7, FBLN5, GALNT6, HECA, IL1B, CD93, JMJD1C,
ADIPOQ, TMEM255A, F3, IRS2, PLAAT1, SPARC, SLC43A3, TNFRSF10B, KLHL41, MYOZ2, GPX7, ZNF91, IKBKE, NRCAM, PITX3, LAMC2, RGS5, ADGRL2, FGF9, ASAP1, CHST11, KYNU, PITRM1, CDH5, BCAT1,
LGALS13, BEX4, PAM, TNS1, MYOF, ADAMTS5, KRT15, FYCO1, IL6, SCGB2A1, PBX1, ISG15, TLR5, SCGB1A1, MPDZ, FABP7, PRKCA, NFIB, AP1S2, DLK1, SAMHD1, DHTKD1, GOLGA8H, TBC1D8, WIPI1,
LMCD1, RRP12, MYO1C, SMPX, COG7, MAOB, NOD2, RBM34, IARS1, GIMAP4, MGLL, RUNX1, KCNJ16, TICAM1, NID1, HCLS1, TCN1, SP110, BCL2A1, COPA, CAND2, WIF1, GAD1, RAB11FIP1, ERP44,
REEP1, MYH11, P4HA2, FZD10, ARHGEF6, CSRP3, GIMAP6, ELK3, MS4A4A, B2M, DES, TUBD1, GPX3, ALDH1A3, CYP4B1, OAS3, CAPN6, DOK5, TMEM268, TNC, PRSS21, ANXA3, MAPKAPK2, TLR7, PDLIM4

Gene list: TEF
thyrotrophic embryonic factor. This gene encodes a member of the PAR (proline and acidic amino acid-rich) subfamily of basic region/leucine zipper (bZIP) transcription factors. It is expressed in a broad range of cells and tissues in adult animals, however, during embryonic development, TEF expression appears to be restricted to the developing anterior pituitary gland, coincident with the appearance of thyroid-stimulating hormone, beta (TSHB). Indeed, TEF can bind to, and transactivate the TSHB promoter. It shows homology (in the functional domains) with other members of the PAR-bZIP subfamily of transcription factors, which include albumin D box-binding protein (DBP), human hepatic leukemia factor (HLF) and chicken vitellogenin gene-binding protein (VBP); VBP is considered the chicken homologue of TEF. Different members of the subfamily can readily form heterodimers, and share DNA-binding, and transcriptional regulatory properties. Alternatively spliced transcript variants encoding different isoforms have been found for this gene. [provided by RefSeq, Jan 2012] (NCBI Entrez Gene Database, 7008)
Link: https://ncbi.nlm.nih.gov/gene/7008
